# CPC014 HEPG2 6H-ei-293-10.0

Organism: Homo sapiens
Source: Enrichr library LINCS L1000 Chem Pert
Set type: genes differentially expressed after treatment with a drug or compound
Resource: https://clue.io/

Up-regulated or higher (69):
INF2, CENPN, ZNF512B, CIB2, IGFBP6, MAPRE3, HUS1, AFF1, ATN1, PSG3, BAHCC1, TOX4, CYP39A1, APOOL, TAF1D, RACK1, CDC14B, HTR3A, KBTBD11, ELOC, FAM234B, PATJ, ADAMTS8, HSPA8, TG,
KCND3, TRAM2, MSX1, JAG1, ITGA10, ANK2, POU3F2, EPB41L1, ING1, DTNA, ATP8A1, AURKA, SULT1E1, BBIP1, ANXA2P1, WWC2, PRR16, HLA-DRA, ITGA1, P2RY2, PGM5, ANXA2P2, AKAP13, TCF3, IER3IP1,
CLCC1, COCH, HNRNPA3, CTRB2, IDH3A, KLRC3, HIC2, CPNE6, BCAP29, KRT4, QKI, TM4SF1, RBCK1, APMAP, PIM2, HAVCR1, NPY, LOX, NPHS1

Down-regulated or lower (62):
ACTL7A, APOE, ARHGAP25, ARID5B, ATP2B3, B3GALT4, BBX, BMP10, BMP15, BNC2, BTG3, C1orf35, CA4, CACNA1I, CACNB1, CASP3, CBFA2T2, CCL5, CENPC, CEP83, CLDN15, COG7, CORO1A, CPN2, CTF1,
DAG1, DAXX, DIAPH1, DKFZP547G183, DMAC2L, DR1, EED, EHMT1, EML3, EPOR, FBXL12, FKBP4, FMO2, GDPD5, H3C11, HDAC6, HFE, ICAM3, ILK, JADE2, KXD1, MAP2K5, METRN, MNAT1, NNT,
OXA1L, PARP1, PTK2B, RFC2, SGCB, SH3BP5, SKIC2, SMNDC1, STAT5B, TMCO1, TNFRSF21, ZNF586
